Organism: Homo sapiens
Source: CM4AI KOLF21J CRISPRi Gene Perturbation Atlas, Harmonizome

Up-regulated genes (416):
A1CF ABCA1 ABCA6 ABHD15 ACADL ACTL10 ADAM10 ADAMTS18 ADAMTS6 ADORA1 ADPRHL1 AGMO ALDH3A2 ANGPTL5 ANKRD30A ANKRD62 ANLN ANO6 ANTXR1 ANXA13 ANXA2R AP1S1 AQP7 ARHGAP5 ARHGEF1
ARID1A ARL4C ASB9 ATAD2 ATAT1 ATP10B ATP23 ATP6AP1 ATXN1 AUH AUTS2 AVP BARX2 BCAS1 BRD1 BTC BTNL2 BUB1 C1QTNF3 C3orf70 C5orf46 C6 CABS1 CACHD1 CACNA2D1
CACNB3 CADM2 CALM2 CALY CAMK2D CAND1 CAP2 CAPN13 CAPN7 CBLN2 CBX5 CBY1 CCDC138 CCDC42 CCDC57 CCN5 CCNK CD300LG CD99 CDH10 CDH5 CEACAM8 CELF3 CENPC CEP350
CEP95 CER1 CFHR4 CFL1 CHD7 CHMP2A CHRM1 CHSY3 CLEC20A CLEC5A CLIP1 CLNK CNKSR3 CNTN4 COL4A5 COL9A1 COPS4 CPNE8 CPSF4L CRHR1 CRTC3 CSNK2A2IP CST1 CSTA CTNND1
CTXND2 CUEDC2 CUX2 CXXC4 CYFIP1 CYP7A1 DDHD2 DDX60 DEFB108B DENND2A DENND5B DHX9 DLX2 DLX5 DMRTC1B DNAAF6 DPH6 DRC1 DYNAP DYNC2LI1 DYNLRB1 EFNB1 EIF5AL1 EML3 ENOSF1
ENPEP EPB41L5 ERFL ERICH3 ERLIN1 EXOSC5 EYS EZH2 FADS2 FAM131C FAM151B FAM222A FANCA FANK1 FARP1 FBLN7 FBXL2 FBXO40 FGD4 FGF9 FIGN FNIP1 FOLR1 FOXG1 FOXP1
FRK GAD2 GALE GALNT10 GBP4 GH2 GIN1 GJA9 GJB3 GLIS3 GMNC GNGT2 GOLGA7B GOLGA8R GORASP2 GPC6 GPR150 GPR52 GPR84 GRAMD1B GRIA4 GRXCR2 GZMA GZMK H2BC1
H3C3 HAUS3 HBG2 HES7 HMGCS1 HMGN2 HRG HSDL1 HTD2 IAPP ICE2 IDI1 IL18BP IL1RAP INCENP IYD KAZALD1 KCNA5 KCNE2 KCNK3 KDM3A KDM3B KIAA1217 KIF12 KIF5B
KRABD2 KRT222 LILRB4 LMO7 LOC124906010 LPO LRP5 LRRC4C LRRC57 LYVE1 MAB21L2 MACROH2A1 MACROH2A2 MAGED4 MCM8 MCTP1 MDK MDM4 MED24 MESD METTL4 MILR1 MINDY4B MIS18BP1 MMS22L
MON2 MPL MSI2 MT1M MTREX MVD MYF6 MYLK2 MYO6 MYOZ2 NACC2 NAP1L4 NDUFAF6 NFASC NFE2 NFIB NFU1 NKIRAS1 NNMT NPAS3 NPFFR1 NPIPA8 NPY5R NUP214 OPN3
OR9H1 OSBPL11 OTOP2 OTOP3 OXER1 OXGR1 PAIP2B PARD3 PARP11 PCDHB8 PCLO PCNX4 PDE4D PDLIM7 PDZD9 PEG10 PEPD PERP PGBDF PITX2 PKD1 PLEKHF1 PLIN4 POF1B POLG
POLH POLR2A POTEI POU3F3 PPDPF PPP1R3A PRELID2 PRG4 PRKAR2A PRM1 PROM1 PROP1 PRR18 PRR4 PTH PTMS PTPN21 PTPRO PUM1 PVALB RAB1A RAB28 RAB7B RAPGEF6 RASSF6
RAX RBBP8 RBMS1 RCBTB1 RDX RFX6 RHOXF1 RIMBP2 RNF175 RNF24 RPL13 RTTN RUFY3 RUNX2 RUNX3 SCG2 SCML4 SDR42E1 SERINC4 SERPINA11 SERPINB8 SEZ6L SGCE SGO2 SHISA8
SHROOM3 SIK1 SIM1 SIPA1L1 SIX3 SIX6 SKAP2 SLC10A5 SLC15A1 SLC15A5 SLC1A1 SLC1A3 SLC35F4 SLC4A4 SLC7A14 SLCO1A2 SLCO6A1 SMCHD1 SMIM45 SMPD1 SOX11 SP7 SPACDR SPAM1 SPDYE17
SQOR SREBF2 SRGN SRPRB STAP1 STAU2 STK39 STX11 SUN2 TACR3 TAS2R13 TAS2R20 TBC1D10B TBCK TBXT TCEA3 TCF4 TCHP TECPR1 TENM4 TFCP2L1 TFPI TLR1 TMEFF2 TMEM235
TMEM272 TMEM86A TNF TNIK TNIP3 TOPAZ1 TRADD TRIM60 TRMT1L TRPM3 TSHZ2 TTBK2 TTLL8 UBAP2L UBL4A UMOD USP36 USP47 UTS2R VAMP2 VAV1 VILL VPS11 VTCN1 WNT5B
WNT8B XCR1 YIPF7 YWHAE YWHAZ ZC3H11C ZC3H12B ZFHX4 ZNF234 ZNF318 ZNF444 ZNF516 ZNF716 ZNF718 ZNF774 ZSWIM6

Silenced gene: MED19
